# BRD-K84924563_6-diazo-5-oxo-l-norleucine_MDST8_6.0_h_40.0_um

Organism: Homo sapiens
Source: Harmonizome dataset LINCS L1000 CMAP Signatures of Differentially Expressed Genes for Small Molecules
Set type: small molecule perturbation
Association: gene-small molecule associations by differential expression of gene following small molecule perturbation
Measurement: gene expression by L1000 assay

Increased expression (104):
- 1060P11.3
- AMIGO2 (adhesion molecule with Ig like domain 2)
- AP1M2 (adaptor related protein complex 1 subunit mu 2)
- ARG2 (arginase 2)
- ARMCX1 (armadillo repeat containing X-linked 1)
- ARMCX2 (armadillo repeat containing X-linked 2)
- ASS1 (argininosuccinate synthase 1)
- ATP2A3 (ATPase sarcoplasmic/endoplasmic reticulum Ca2+ transporting 3)
- BLNK (B cell linker)
- CA2 (carbonic anhydrase 2)
- CALML3 (calmodulin like 3)
- CAMK2N1 (calcium/calmodulin dependent protein kinase II inhibitor 1)
- CAST (calpastatin)
- CCND2 (cyclin D2)
- CD200 (CD200 molecule)
- CD24 (CD24 molecule)
- CD9 (CD9 molecule)
- CDH1 (cadherin 1)
- CHST2 (carbohydrate sulfotransferase 2)
- COL1A2 (collagen type I alpha 2 chain)
- COL3A1 (collagen type III alpha 1 chain)
- COL8A2 (collagen type VIII alpha 2 chain)
- CRIM1 (cysteine rich transmembrane BMP regulator 1)
- CXCL10 (C-X-C motif chemokine ligand 10)
- CXCL11 (C-X-C motif chemokine ligand 11)
- CXCL9 (C-X-C motif chemokine ligand 9)
- DENND1B (DENN domain containing 1B)
- DEPTOR (DEP domain containing MTOR interacting protein)
- DLK1 (delta like non-canonical Notch ligand 1)
- FBLN1 (fibulin 1)
- FHOD3 (formin homology 2 domain containing 3)
- FNBP1L (formin binding protein 1 like)
- FTH1 (ferritin heavy chain 1)
- FZD5 (frizzled class receptor 5)
- GALNT3 (polypeptide N-acetylgalactosaminyltransferase 3)
- GJA1 (gap junction protein alpha 1)
- GLO1 (glyoxalase I)
- GSDMB (gasdermin B)
- GULP1 (GULP PTB domain containing engulfment adaptor 1)
- H1-2 (H1.2 linker histone, cluster member)
- HDAC9 (histone deacetylase 9)
- HERPUD1 (homocysteine inducible ER protein with ubiquitin like domain 1)
- HLA-DQA1 (major histocompatibility complex, class II, DQ alpha 1)
- HLA-DQB1 (major histocompatibility complex, class II, DQ beta 1)
- IDO1 (indoleamine 2,3-dioxygenase 1)
- IGHM (immunoglobulin heavy constant mu)
- IGLL3P (immunoglobulin lambda like polypeptide 3, pseudogene)
- IKZF1 (IKAROS family zinc finger 1)
- ITM2C (integral membrane protein 2C)
- JADE2 (jade family PHD finger 2)
- JCHAIN (joining chain of multimeric IgA and IgM)
- JUP (junction plakoglobin)
- KRT19 (keratin 19)
- LCN2 (lipocalin 2)
- LPAR6 (lysophosphatidic acid receptor 6)
- MAFF (MAF bZIP transcription factor F)
- MAN1A1 (mannosidase alpha class 1A member 1)
- MAN2A1 (mannosidase alpha class 2A member 1)
- MEIS2 (Meis homeobox 2)
- MEST (mesoderm specific transcript)
- MMP12 (matrix metallopeptidase 12)
- MN1 (MN1 proto-oncogene, transcriptional regulator)
- MYOF (myoferlin)
- MZB1 (marginal zone B and B1 cell specific protein)
- NQO2 (N-ribosyldihydronicotinamide:quinone dehydrogenase 2)
- P3H2 (prolyl 3-hydroxylase 2)
- PBX1 (PBX homeobox 1)
- PDP1 (pyruvate dehydrogenase phosphatase catalytic subunit 1)
- PEG10 (paternally expressed 10)
- PPP1R16B (protein phosphatase 1 regulatory subunit 16B)
- PPP1R3C (protein phosphatase 1 regulatory subunit 3C)
- PRG2 (proteoglycan 2, pro eosinophil major basic protein)
- PRKCI (protein kinase C iota)
- PTPRK (protein tyrosine phosphatase receptor type K)
- PXDN (peroxidasin)
- RAB25 (RAB25, member RAS oncogene family)
- RAI14 (retinoic acid induced 14)
- RCAN2 (regulator of calcineurin 2)
- RCBTB2 (RCC1 and BTB domain containing protein 2)
- RGCC (regulator of cell cycle)
- RGS1 (regulator of G protein signaling 1)
- S100A8 (S100 calcium binding protein A8)
- SELENOP (selenoprotein P)
- SHB (SH2 domain containing adaptor protein B)
- SLAMF7 (SLAM family member 7)
- SLC37A1 (solute carrier family 37 member 1)
- SLC38A1 (solute carrier family 38 member 1)
- SOX13 (SRY-box transcription factor 13)
- SPARCL1 (SPARC like 1)
- SPRED2 (sprouty related EVH1 domain containing 2)
- SPRY1 (sprouty RTK signaling antagonist 1)
- ST18 (ST18 C2H2C-type zinc finger transcription factor)
- STS (steroid sulfatase)
- SUPV3L1 (Suv3 like RNA helicase)
- TFAP2A (transcription factor AP-2 alpha)
- TMSB15A (thymosin beta 15A)
- TNS3 (tensin 3)
- VEGFA (vascular endothelial growth factor A)
- XIST (X inactive specific transcript)
- ZFPM2 (zinc finger protein, FOG family member 2)
- ZNF331 (zinc finger protein 331)
- ZNF415 (zinc finger protein 415)
- ZNF586 (zinc finger protein 586)
- ZSCAN18 (zinc finger and SCAN domain containing 18)

Decreased expression (66):
- FPGS (folylpolyglutamate synthase)
- CBR3 (carbonyl reductase 3)
- ABHD2 (abhydrolase domain containing 2, acylglycerol lipase)
- CXCL8 (C-X-C motif chemokine ligand 8)
- EIF1AY (eukaryotic translation initiation factor 1A Y-linked)
- AQP9 (aquaporin 9)
- HSD11B1 (hydroxysteroid 11-beta dehydrogenase 1)
- ARL6IP5 (ARF like GTPase 6 interacting protein 5)
- NPM3 (nucleophosmin/nucleoplasmin 3)
- FLNA (filamin A)
- HPRT1 (hypoxanthine phosphoribosyltransferase 1)
- CCL18 (C-C motif chemokine ligand 18)
- UBE2S (ubiquitin conjugating enzyme E2 S)
- TLR4 (toll like receptor 4)
- FABP4 (fatty acid binding protein 4)
- ELK3 (ETS transcription factor ELK3)
- SRPX (sushi repeat containing protein X-linked)
- TGFBI (transforming growth factor beta induced)
- FAM216A (family with sequence similarity 216 member A)
- RGS4 (regulator of G protein signaling 4)
- FABP5 (fatty acid binding protein 5)
- IMPDH2 (inosine monophosphate dehydrogenase 2)
- ACAT1 (acetyl-CoA acetyltransferase 1)
- PTMA (prothymosin alpha)
- ATP6AP1 (ATPase H+ transporting accessory protein 1)
- TCN1 (transcobalamin 1)
- CDH2 (cadherin 2)
- AP2B1 (adaptor related protein complex 2 subunit beta 1)
- BAZ1A (bromodomain adjacent to zinc finger domain 1A)
- FOLR1 (folate receptor alpha)
- NSDHL (NAD(P) dependent 3-beta-hydroxysteroid dehydrogenase NSDHL)
- MAMLD1 (mastermind like domain containing 1)
- RNF167 (ring finger protein 167)
- SACS (sacsin molecular chaperone)
- JPT1 (Jupiter microtubule associated homolog 1)
- ACSL1 (acyl-CoA synthetase long chain family member 1)
- UGT2B28 (UDP glucuronosyltransferase family 2 member B28)
- CD59 (CD59 molecule (CD59 blood group))
- LTBP3 (latent transforming growth factor beta binding protein 3)
- TCIM (transcriptional and immune response regulator)
- GANAB (glucosidase II alpha subunit)
- NPC2 (NPC intracellular cholesterol transporter 2)
- LGALS3BP (galectin 3 binding protein)
- FKBP10 (FKBP prolyl isomerase 10)
- VCAN (versican)
- F2R (coagulation factor II thrombin receptor)
- NR2F2 (nuclear receptor subfamily 2 group F member 2)
- PRR7 (proline rich 7, synaptic)
- PRKCZ (protein kinase C zeta)
- DLST (dihydrolipoamide S-succinyltransferase)
- CST3 (cystatin C)
- TUBA1A (tubulin alpha 1a)
- LAMP1 (lysosome associated membrane protein 1)
- PRPF19 (pre-mRNA processing factor 19)
- EDEM1 (ER degradation enhancing alpha-mannosidase like protein 1)
- SORBS3 (sorbin and SH3 domain containing 3)
- PLTP (phospholipid transfer protein)
- STX1A (syntaxin 1A)
- SLC35F2 (solute carrier family 35 member F2)
- BASP1 (brain abundant membrane attached signal protein 1)
- GRWD1 (glutamate rich WD repeat containing 1)
- BUD23 (BUD23 rRNA methyltransferase and ribosome maturation factor)
- TGM2 (transglutaminase 2)
- PLSCR3 (phospholipid scramblase 3)
- ALCAM (activated leukocyte cell adhesion molecule)
- PRMT1 (protein arginine methyltransferase 1)
